Organism: Homo sapiens
Source: Enrichr library HDSigDB Human 2021
Set type: gene signatures collected for Huntington's disease research
Resource: https://www.hdinhd.org/

Genes (598):
ABAT, ABCB10, ABHD17C, ABHD8, ABLIM2, ACTR3B, ACVRL1, ADAMTSL5, ADCY1, ADNP2, ADORA2A, AFF3, AFG3L1P, AGBL5, AGFG2, AHNAK, AKT2, ANGEL2, ANKRD11, ANKRD13B, ANKS3, AP1M1, AP3M2, APBA3, APBB3,
ARCN1, AREL1, ARG2, ARHGAP11A, ARHGEF3, ARRDC4, ASB8, ASH1L, ATG14, ATG2B, ATG5, ATIC, ATP8A1, ATRN, ATXN7L1, ATXN7L3, AXIN1, AZIN2, B4GALT3, BAHCC1, BAP1, BCL9L, BCR, BEND4, BLOC1S3,
BRD2, BTBD9, BUB1B-PAK6, BUB3, C2CD3, CA7, CACNA1B, CACNA1H, CACNB2, CAMKK2, CAMSAP1, CAMTA2, CAP1, CARD14, CARMIL1, CBX6, CCAR2, CCDC120, CCDC166, CCNY, CCSAP, CD4, CDC42BPB, CDH13, CDK12,
CDK5, CDK5R1, CDK5RAP2, CELF3, CELSR2, CES5A, CHCHD4, CHD2, CHN2, CHST15, CISH, CLDN23, CLEC16A, CLK2, CLTB, CLUH, CMTR2, COBL, COPG2, CORO7, CPSF1, CPSF2, CPTP, CRTC1, CSNK1E,
CTNNB1, CTTNBP2, CUL9, CYB5D1, CYLD, CYS1, DAB2IP, DAPK1, DBN1, DCAF7, DCLK1, DERA, DET1, DGKG, DGKH, DHX38, DHX9, DIS3L2, DLGAP4, DLL1, DLX5, DNAJA3, DNAJC10, DNASE2, DNMBP,
DNMT1, DNMT3A, DOC2B, DPF1, DRD2, DTNA, DTYMK, DUSP8, DVL2, DXO, DZIP1L, ECE2, EGLN1, EGLN2, EIF3A, EIF4E2, EIF4EBP2, EIF4ENIF1, EIPR1, ELAC1, ELAPOR1, ELL, EMC1, EML2, EML4,
ENOX1, ENSA, EP400, EPHB3, ERCC2, ERCC4, ESRRA, EXOC6, FAM43B, FASTKD4, FBXO25, FBXO31, FBXO32, FBXO41, FBXO42, FBXO45, FEM1B, FHIP1B, FIG4, FIZ1, FKBPL, FLCN, FNIP1, FOXJ2, FOXK2,
FOXO1, FRAT1, FRAT2, FST, GALNT10, GART, GCLC, GDPD5, GFRA4, GMCL1, GMCL2, GNB5, GNPAT, GOPC, GORASP1, GPAA1, GPR146, GPR149, GPR6, GSE1, GSK3B, GSKIP, GSTCD, GTF2H3, GTF2I,
GTPBP2, GYS1, HACE1, HCN3, HDAC5, HDGFL2, HECTD1, HELB, HEY1, HIKESHI, HIP1R, HIVEP2, HMGXB4, HNRNPK, HRH3, HRK, HS3ST5, IBA57, IBTK, IFT122, IGSF11, INPP5B, INPP5K, IQSEC2, IRAK1,
IRF2BP2, IRF2BPL, ITPA, ITPR1, JADE2, JAG2, JAK1, JMJD1C, JPH3, KALRN, KATNIP, KAZN, KBTBD2, KCNIP2, KCNK2, KCTD20, KCTD8, KDM6B, KIAA0513, KIF13A, KIF21A, KIF3B, KIFAP3, KLF3, KLHL1,
KLHL21, KMT2B, KMT2E, KSR2, L3MBTL2, LARP4, LDB2, LETM1, LMAN2L, LNPEP, LRP1, LRRC1, LRRC10B, LRRC20, LRRC3, LSM2, MAP2K5, MAP2K6, MAP3K4, MAP3K5, MAP4K3, MAPK8IP3, MAPKAP1, MARCHF5, MARK1,
MARVELD3, MCHR1, MCRS1, ME2, MED1, MED16, MED23, MED28, MED4, MEF2D, MEIS1, MFHAS1, MGLL, MIDN, MKNK2, MLLT1, MLLT6, MLST8, MMAB, MOCS3, MPDZ, MPPED1, MSL1, MTCL1, MTMR1,
MTMR6, MTO1, MXD1, MYO1B, MYO3B, N4BP1, NAPG, NCAPH2, NCBP3, NCKAP5L, NCOR1, NEURL1, NEURL1B, NFKB1, NFX1, NIPBL, NKIRAS2, NOL8, NOMO1, NOMO2, NOMO3, NPHP1, NPM3, NRIP1, NSMF,
NT5C2, NT5E, NTPCR, NUMBL, NUP153, NUP155, OGA, OIP5, OPA1, ORAI2, OTUD5, PAK6, PAM, PARD3, PARD6G, PARS2, PAXIP1, PCDH11X, PCDH11Y, PCIF1, PDE10A, PDE4DIP, PDE8A, PDE8B, PDXP,
PEG3, PER3, PEX1, PEX11B, PGR, PHC2, PHF20, PI4K2A, PI4KB, PIGY, PIK3CB, PIK3R2, PIP5K1A, PLCH2, PLCL2, PLK2, PLXNB2, PMEPA1, PNMA2, POLR1B, PPIL1, PPP1R10, PPP1R16B, PPP1R37, PPP2R2A,
PRAG1, PRDM11, PRDX3, PRKCH, PRMT1, PRMT8, PRPF4, PRPF8, PRR12, PRR14L, PRR3, PSD, PSKH1, PTCH1, PTEN, PTPN9, PUM1, PUM2, PUS7L, RAB11B, RAB11FIP3, RAB11FIP4, RAB15, RAB22A, RAB3GAP1,
RAB3IP, RAB40A, RAB40AL, RAB40B, RABL6, RAD54L2, RANBP2, RAP1GAP, RAPGEF1, RAPGEF6, RAPGEFL1, RASAL2, RASGEF1A, RASGRP2, RASL10B, RBBP6, RBM24, RCC2, RCCD1, RCN1, REEP6, RERG, RESF1, REXO1, RFC5,
RFX7, RGL1, RHOBTB2, RIN1, RIPOR2, RNF111, RNF14, RNF19B, RNF217, RNF6, RPS6KA4, RPS6KC1, RUFY2, RUSC2, SATB2, SBK1, SCUBE3, SEC16A, SEC23IP, SECISBP2, SEH1L, SEMA3E, SEMA4C, SEPHS2, SERTAD2,
SERTAD4, SETD2, SETX, SFTPC, SGSM2, SH3PXD2A, SH3RF3, SHANK3, SIKE1, SKA2, SKAP2, SLC25A26, SLC25A51, SLC25A52, SLC35E4, SLC38A10, SLC45A1, SLC71A1, SLIT3, SMAD4, SMC4, SMCR8, SMG6, SMPD3, SMUG1,
SNAPC4, SNN, SNPH, SNX27, SNX9, SOS2, SOX12, SPATA2, SPEN, SPPL3, SRC, SSR1, ST3GAL2, ST6GALNAC6, STK11, STK11IP, STK24, STK32A, STK4, STOML2, STX16, STX6, STXBP2, SUDS3, SUGP2,
SULT2B1, SUPV3L1, SUV39H2, SV2B, SYNDIG1, SZT2, TAF1C, TAF4, TAOK3, TASP1, TBC1D16, TBC1D20, TBC1D2B, TBC1D8, TBCA, TCAF1, TEF, TENM2, TGS1, THRA, TIAM2, TIMM29, TJP1, TLE1, TLNRD1,
TMCC2, TNFAIP3, TNPO3, TNRC18, TNRC6A, TNRC6C, TOMM20, TOP3B, TP53BP2, TPTEP2-CSNK1E, TRAF7, TRAK1, TRAPPC10, TRAPPC14, TRIO, TRMT61A, TSPAN31, TSPOAP1, TTC12, TTC5, TUBGCP5, UBE2G2, UBE2I, UBE3B, UBOX5,
UBR5, UBTD1, UNC119B, UNC13A, UNG, UPB1, URGCP, USF1, USP1, USP31, VIPR1, WDR1, WDR20, WDR36, WDR41, WDR45B, WIPI2, WNT2, XKR6, XPNPEP3, XXYLT1, ZBED3, ZBTB22, ZBTB42, ZBTB45,
ZBTB8A, ZCCHC14, ZCCHC2, ZDHHC4, ZDHHC6, ZFAND2A, ZFPM1, ZFR2, ZMYND19, ZNF365, ZNF385B, ZNF414, ZNF451, ZNF532, ZNF575, ZNF644, ZNF652, ZNF76, ZNF770, ZNF775, ZNF830, ZNFX1, ZSWIM5

Gene set: Mouse Striatum Drd2 Medium Spiny Neuron Markers PMID19013282
Study: PMID:19013282
